# FEZF2

Organism: Homo sapiens
Source: Harmonizome dataset CM4AI KOLF21J CRISPRi Gene Perturbation Atlas
Set type: gene perturbation
Association: gene-gene perturbation associations by differential expression of gene A following perturbation of gene B
Measurement: gene expression by RNA-seq

FEZ family zinc finger 2.  (NCBI Entrez Gene Database, 55079)

Increased expression (266):
FAM180A, RFPL3, ANKRD34A, GCKR, HAS1, TNFRSF9, USP50, C9orf152, TMEM217, RGPD4, MAGED4, CCDC38, TRIM73, OLFM4, ZSCAN5B, SIGLECL1, ZNF208, TMEM176B, BTLA, ZNF467, SSTR1, CASP5, RIMBP2, AADACL3, BATF,
S100A2, GPR101, OXT, KRTAP13-2, IRX1, KIF12, GALNT5, LPA, SERPINC1, ANGPTL5, ANGPTL7, ANXA8, TGM4, LY6G5C, HIGD1C, NRSN1, IL2RG, SP9, HMX3, CHRNB3, THEMIS, FAM9B, PCDHGA11, CD180, PRSS21,
HRG, GRM6, LAMP3, SCPPPQ1, PCDHGA9, YPEL4, ROPN1B, ACER1, TCERG1L, DNAAF1, KRT80, FIMP1, SLC2A7, PROC, ABCA9, H3C1, MATCAP2, FAM240C, LRRC8C-DT, SPAAR, MCTS2, TMEM238L, SMIM43, ARMH2, TERB1,
FLACC1, CLXN, GPRASP3, GATA6, PRDM7, LTB, CCDC17, PCDHB11, CAPN14, LOC124901449, KLHL35, COL19A1, NDRG1, FER1L6, OR5P3, CD6, NYAP2, MAG, MEOX1, LGSN, LRRC70, FRK, IL1R2, MS4A13, OVOL1,
MYOG, LECT2, TPTE, ZNF575, MSX1, UCN, MKRN3, PCDHGA4, LMOD2, DNAJB13, VWA3B, GNA15, LRRC43, ISL1, TEKT2, KRT15, FAM135B, KCNC2, PLA2G4D, COL11A2, ZNF596, OR56A3, POF1B, INHA, FAM163A,
GOLGA6D, TREH, CBX8, MAB21L1, TRIM50, GABRR1, C2CD4B, KNCN, C2CD4A, ADORA3, C11orf91, THTPA, EHF, WDFY4, SPATA9, NKX6-2, MT1A, RAB27B, KCNA3, LRRC74B, KCNA5, LAMB4, CLCA1, CLCA4, WFDC10A,
FAM151A, APOL3, SFTA2, SLC36A2, ITGAL, PPEF2, FUT3, TRIM7, EPO, PRSS38, SYNGR4, PSORS1C1, DDX4, PSG3, VSTM1, SLITRK6, PSG8, HLA-DQA1, MAMLD1, QRFP, PLGLB2, SOX21, AHSG, SYNE4, ARIH2,
PDE5A, ABHD17B, OPHN1, SNAPC4, ZNF277, SORT1, GIPC3, TRPC3, LSMEM2, HTR1E, WBP2NL, SLC2A13, SIGIRR, ANKRD24, IFIT5, CMSS1, MRPS10, GIT1, TMEM140, GABPB2, IGSF10, BRI3BP, ZIC1, GLIS1, TMEM45B,
TAL2, ANAPC1, SLC35D2, UTS2, SMTN, ZGLP1, SPECC1, MMD, SBNO2, SDC3, SEPTIN2, RALA, ZNF284, AP3M2, ZNF718, ITPKB, ENTPD4, TMEM179B, CALB1, ATF7IP2, SALL4, DROSHA, PCDHA12, PATJ, DYNC1I2,
ANP32E, GLA, SKA1, POLR2J, BMERB1, AP2M1, KATNAL1, SMNDC1, DRAXIN, ELAC2, PRMT2, ENC1, SP140L, CRYBA4, PCDHA9, ASXL2, KIFAP3, CRLS1, SKA3, AHSP, PPT1, THOC1, TOM1L1, KRI1, ELAVL3,
STRIP2, VPS35L, C9orf85, TM9SF3, KCNK13, ESRP1, PPP5C, RNF157, ZNF581, PCDHGA1, PPP1R17, POLM, IL20RB, PACSIN1, SLC7A6OS, EDARADD

Decreased expression (131):
CNTD1, IPCEF1, PON3, IFT70A, GLB1L2, ZNF233, SCART1, OR3A2, PLA2G10, FGF4, CRIP2, FAM107A, TMEM191C, BMP8A, BARX1, PGBD4, SPMIP3, IL32, BSX, PODNL1, RBP2, CCDC83, AQP7, TTC16, SLC14A1,
PLIN4, LRRN4, SCNN1B, MOG, ADGRL4, CPNE5, EMC4, MINAR1, TMEM253, BCKDHB, SPTLC3, CSNK2B, IMP4, ODAD4, SPMIP4, RAB40C, FAM163B, RUNDC3B, YES1, RPS24, NFIC, C4orf36, WBP2, ZNF621, DHRS4,
RPL24, DNASE2, TRPM6, PTCHD1, ZDHHC2, NBPF15, SULF2, FAM221A, GORAB, GMEB2, RPL22, NDUFB1, SUPT16H, MKNK2, NCBP2, RBM15B, CFAP43, TSPEAR, ATP7A, TMEM278, PLEKHD1, CD164L2, PCDHGA6, HGF, PYDC1,
ARHGAP9, SATB1, RBM22, GINS1, MGST1, ERG28, NXPE3, THBS3, ACE, SPCS1, RAB21, SCNN1A, GABRA2, NINJ1, AMPH, CLK3, PGAP2, SLC25A38, MANBAL, EIF2S3, DOLPP1, TNFRSF25, PADI4, ARHGEF9, RIT2,
SPATA45, C6orf52, SULT1C4, WDR75, NFKBIL1, SVIL, POLR1H, GALR1, SCGB3A2, FBXO17, SUSD3, DHRS7, LMTK2, PI4K2B, PML, KAT7, PCGF2, CAP2, CDC40, ATP5F1C, ZNF451, NTS, THOC3, DNAAF2, GSTO1,
DMAP1, GRAMD2B, CBLC, RAB26, PRR5L, SMIM3
